Organism: Homo sapiens
Source: Enrichr library LINCS L1000 Chem Pert
Set type: genes differentially expressed after treatment with a drug or compound
Resource: https://clue.io/

Up-regulated or higher (82):
AASS, ABCA1, ACTN1, ANKRD10, ANKRD17, AP2S1, ATP5F1D, ATRX, BAHCC1, BHLHE40, BTN2A2, CALU, CAPZA2, CCL25, CCND2, CD44, CDK11A, CIAO3, CKB, CRABP1, CYP46A1, DDX28, DGCR11, DNAAF2, DTNA,
ECH1, EED, EGFR, EHD2, EI24, EIF4EBP1, FCN1, FOLH1, FOXF1, FRY, GALNS, GCFC2, GIN1, GLUL, GPC1, GPR137, GUCA1B, HAVCR1, HEATR1, HIVEP3, HLA-DRA, HNF4G, HOMER2, HPRT1, IL6ST,
ITGA2B, ITGB1, ITPR1, KCNK1, KHNYN, KIF15, LSM14A, MAP2K3, NOX4, PCGF2, PCM1, PLCB3, PLCE1, PNP, RAD50, REG1CP, SLC25A4, SORBS3, SPAG7, SPEN, SYK, TAF1A, TBC1D1, TLCD3A, TNFRSF25,
UBTD1, USP15, UTP14A, VAPB, XPNPEP1, ZKSCAN5, ZNF33B

Down-regulated or lower (159):
PPIG, CSNK2A1, CD7, AMELY, AKR1D1, DYNC2LI1, ZZEF1, PLS1, OXSM, RRP8, ARHGEF6, ANK2, ZSCAN12, BAD, H2BC8, DOCK6, TIMCC, ISL1, TM9SF1, PNLIPRP2, HLTF, PSME1, DAXX, FAM135A, HAO1,
BRD4, HLA-DRB6, KBTBD11, NAV2, TWF2, TMEM258, DLG4, CENPC, CGREF1, AFM, ALDH4A1, ENPP1, PACSIN3, HBS1L, PGM1, ZNHIT2, GRID2, ZYX, CSPG4, AKT3, COIL, AGPAT1, CMPK1, BMP1, AMZ2,
NPAS2, LPGAT1, FSHB, GJB3, CD63, BCR, BCKDHB, ANK1, AVIL, GGA1, IGFBP1, ATP6V0A2, SNCA, ARID1A, FUBP1, PCM1, DCPS, APMAP, CCDC144A, TIMM22, EPS8L1, HILPDA, ATP7A, ZNF148, FOXD2,
FADS3, EID1, CD4, GRB10, GRIN1, BBIP1, PPID, GYS1, NUBPL, ADCK2, FH, COPB2, RAI14, CPNE3, FADS2, CYLD, DCAF7, MPC1, ITGB3, TMEM230, CDC14B, CNTNAP1, ACSBG1, CAPNS1, SBSPON,
HMMR, HAB1, ABCC8, INPP4B, FAM174B, UBE3B, IL6ST, GFPT1, AICDA, ZSCAN16, ZNF783, NOSIP, ADAM28, COL18A1, FAM163A, ZNHIT6, ZSCAN2, ASAP3, HFE, AKAP13, ST3GAL6, CLXN, BACE2, DLK2, RARB,
FAM53B, DENR, CYP27A1, DDX27, AGER, SLC35F6, ARHGAP25, AZGP1, GSTM1, AOAH, NR2F6, ASB4, BIRC3, CENPN, PTGER4, CDX4, HLA-DRA, ERC2-IT1, FFAR2, RAB11B, MYDGF, APOE, SCP2, AP3S2, CD2BP2,
RPL18, GUSBP11, B3GALT1, GABRA6, EML3, BCAT2, FAM182B, CD164, BCLAF1

Gene list: CPC006 NCIH1694 6H-narciclasine-10.0
